Organism: Mus musculus
Source: Enrichr library RummaGEO DrugPerturbations 2025
Set type: genes differentially expressed after treatment with a drug or compound
Resource: https://rummageo.com/

Up-regulated or higher (801):
Aars1, Abhd5, Acbd7, Ace, Acot13, Acot6, Acsl1, Acsl4, Actr1a, Adam9, Adgrf1, Adrm1, Agpat1, Aimp1, Ak6, Akap9, Akip1, Alg5, Alyref, Anapc13, Ankrd22, Ano10, Antxrl, Apip, Apobr,
Aqp9, Arf1, Arfgap3, Arhgef37, Arl1, Arl8a, Arpc3, Ascl3, Atp13a4, Atp2c2, Atp5if1, Atp5mf, Atp5mj, Atp5mk, Atp5pb, Atp5pf, Atp6ap2, Atp6v0c, Atp6v0d1, Atp6v1a, Atp6v1e1, Atp6v1f, Atp6v1g1, B2m, B4galt1,
Bag1, Bak1, Basp1, Bbln, Bcl11b, Bdh1, Bex3, Bicdl2, Bloc1s1, Bms1, Bnip5, Bola1, Brd7, Bsdc1, Bspry, Btg3, Bud31, Bzw2, C1galt1, C1qc, Ca5b, Ca6, Cacul1, Calr3, Card14,
Card19, Cars1, Casp7, Ccdc200, Ccdc25, Ccdc34, Ccdc47, Ccdc6, Ccdc91, Ccl28, Ccpg1, Cct8, Cd14, Cdc34, Cdhr1, Cdkn1a, Cebpzos, Cel, Cers2, Cetn3, Cfap68, Cfdp1, Cgref1, Chac1, Chchd5,
Chd1, Chka, Chmp1b, Chmp2a, Chmp2b, Chmp4b, Chpt1, Cib1, Cidea, Cinp, Cited4, Clca2, Clcn5, Cldn9, Cldnd1, Clic1, Clint1, Cln3, Clptm1l, Clpx, Clu, Cmas, Cmpk1, Cmtm3, Cnnm2,
Coa3, Commd3, Commd9, Copb2, Coprs, Cops3, Cops5, Cops9, Cox5b, Cox6b1, Cox7b, Coxfa4, Cp, Cpox, Crb3, Crcp, Creb3l1, Crebbp, Crisp1, Crybg1, Csn1s1, Csn2, Csnk2a2, Cstb, Ctns,
Ctsa, Ctsb, Ctsd, Ctsl, Ctsz, Cwc15, Cwc27, Cyp24a1, Cyth2, Dazap2, Dbi, Dctn2, Dcun1d5, Dcxr, Ddias, Def8, Dhrs1, Dipk1a, Dis3l, Dlat, Dmac1, Dnajb11, Dnajc1, Dnajc24, Dnajc6,
Dnttip1, Dnttip2, Dpagt1, Drc2, Drc4, Dusp7, Dync1li1, Dynlrb1, Dyrk3, Ebag9, Edem3, Edf1, Eef1e1, Eef2k, Ehhadh, Lbp, Ei24, Eif2s2, Eif4a1, Eif4ebp1, Eif4g1, Eif4g2, Eif5b, Elf5, Ell2, Eloa,
Elob, Elovl1, Emc3, Emc4, Emx1, Eno4, Entpd7, Epcam, Erbin, Esyt3, Etfdh, Etfrf1, Fabp3, Fabp5, Fads6, Fah, Fam170b, Fam174a, Fam20c, Fam241b, Fam32a, Fam50a, Fam8a1, Fam98b, Fbxo22,
Fbxo9, Fbxw7, Fbxw9, Fhip1b, Fkbp2, Fndc3a, Folr1, Foxn4, Frg1, Frk, Fth1, FTL, Fuca2, Furin, Fyb2, Gadd45gip1, Galc, Garem1, Gas2l1, Gba1, Gcc2, Gde1, Gdf15, Gdpd2, Gdpd5,
Ghsr, Gjb1, Gjb2, Gldc, Glmp, Glrx, Gm2a, Gna15, Gng5, Gnptg, Golga1, Golga4, Golga5, Golph3l, Gorasp2, Gpr160, Gpx4, Grpel1, Grsf1, Gss, Gtf2b, Gtf2f1, Gtf2h1, Gsr, H2aj,
Hars1, Hbp1, Hdac3, Hephl1, Higd1a, Higd2a, Hint1, Hivep3, Hmbs, Hmga1, Hmgb3, Hmgn1, Hmox1, Hnrnpab, Hoga1, Hook1, Hs1bp3, Hs6st1, Hsd17b12, Hsd17b2, Hsd17b4, Hsdl2, Htr1d, Dap, Igbp1,
Imp3, Igf2r, Igfals, Ik, Il19, Il1rap, Ilrun, Impa1, Iqgap1, Irf2bpl, Irgq, Irx1, Irx2, Bri3, Jagn1, Jmjd8, Kcnj15, Kcnk5, Kif16b, Mpp1, Kiz, Klrg2, Kmt5a, Krcc1, Krt10,
Krt25, L2hgdh, Lactb, Lalba, Lamp1, Lamtor2, Large1, Larp1b, Larp4b, Lars2, Lcn2, Leo1, Lep, Lgals1, Lgr4, Lias, Lipa, Liph, Litaf, Lpgat1, Lpo, Lrat, Lratd2, Lrg1, Lrrc10,
Lrrc8b, Lrrc8d, Lrriq1, Lrriq3, Ltf, Lxn, Man1c1, Manf, Map1lc3a, Map3k1, Gck, Mapk4, Marchf5, Mcee, Mea1, Med19, Med29, Med8, Mfsd11, Mgam, Mgat4a, Mgat4b, Mgmt, Mia2, Mia3,
Mocos, Mocs1, Mpc1, Mpc2, Mpped2, Mpv17l2, Mrpl2, Mrpl22, Mrpl39, Mrpl40, Mrpl41, Mrpl51, Mrpl52, Mrpl54, Mrps12, Mrps18a, Mrps18c, Mrps2, Mrps21, Mrps31, Mrps33, Msantd4, Msl1, Msrb1, Mtnr1b,
Muc1, Muc15, MUC7, Myd88, Myl12b, Myl6, Myo5c, Myrf, N4bp1, Naca, Napepld, Nars1, Ncoa1, Ncoa6, Ncor1, Ndufa1, Ndufa11, Ndufa2, Ndufa3, Ndufa5, Ndufab1, Ndufaf8, Ndufb3, Ndufb4, Ndufb6,
Ndufb8, Ndufc1, Ndufc2, Ndufs5, Ndufv3, Nedd8, Nenf, Neurl1a, Nfe2l2, Nfe2l3, Nfil3, Nhlrc3, Nipal2, Nln, Nol7, Nop10, Npas2, Nploc4, Nrbf2, Nrip1, Nsa2, Nsdhl, Nsfl1c, Ntn3, Nucb2,
Nudc, Nudt2, Nupr1, Nus1, Odam, Ogfod3, Ogfrl1, Ola1, Olah, Opn1mw, Or2d3, Orai1, Orm1, Ormdl2, Ormdl3, Osbp, Oser1, Oxct1, Oxgr1, Pa2g4, Pabpc1, Paf1, Paip1, Pals1, Parp16,
Pawr, Pcbp1, Pdcd5, Pdcd6ip, Pdcl3, Pdk1, Pdxk, Peds1, Pef1, Pex11a, Pex5l, Pfdn1, Pfdn2, Pfdn4, Pfdn5, Pfdn6, Pgd, Phax, Phf3, Pi4k2b, Pierce1, Pigq, Pigr, Pik3cb, Pik3r1,
Pitpna, Pkd2l1, Pla2g12a, Pla2g2e, Plekho2, Plet1, Plin2, Plin3, Plpbp, Plpp4, Plpp5, Plscr2, Plscr5, Pnn, Pno1, Pnpla8, Polr1g, Polr2j, Polr2l, Ppfia1, Ppia, Ppp1r10, Ppp1r14b, Ppp2cb, Ppt1,
Prdx1, Prdx3, Prdx4, Prelid3b, Prorp, Prr13, Prrc2c, Prss8, Psen1, Psma2, Psma4, Psma7, Psmb2, Psmb7, Psmc1, Psmc2, Psmc4, Psmd10, Psmd12, Psmd14, Psmd6, Psmd7, Psmd8, Ptger2, Ptges3,
Ptma, Ptpn2, Ptprj, Pxmp4, Qsox1, R3hdm4, Rab11fip5, Rab5if, Rab7, Rad23b, Ranbp1, Rars1, Rbm17, Rcor1, Renbp, Retreg1, Rex1bd, Rfxap, Rhoc, Rhou, Ripk1, Rmdn3, Rmp24, Rnasek, RNASET2,
Rnf128, Rnf144b, Rnf149, Rnf183, Romo1, Rpe, Rpl15, Rpl21, Rpl23, Rpl23a, Rpl24, Rpl27a, Rpl28, Rpl31, Rpl36, Rpl36a, Rpl36al, Rpl38, Rpl41, Rps13, Rps17, Rps24, Rps26, Rps27a, Rps27l, Rps28,
Rps29, Rragc, Rrbp1, Rreb1, Rtn4, Rtraf, Rwdd2a, S100a1, S100a11, Samd4b, Sars1, Sbds, Scamp1, Scn8a, Sdcbp, Sdcbp2, Sec61g, Sec62, Selenok, Selenos, Senp2, Serf2, Sf3b4, Sfpq, Sfrp2,
Sftpd, Shtn1, Sirpa, Sirt2, Slc16a1, Slc17a5, Slc19a2, Slc20a1, Slc25a1, Slc25a16, Slc26a1, Slc28a3, Slc29a3, Slc29a4, Slc30a2, Slc34a2, Slc39a6, Slc39a8, Slc3a2, Slc41a2, Slc7a5, Slco4c1, SLCO6A1, Slirp, Slu7,
Slurp2, Smc1a, Smc5, Smim19, Smim22, Smpdl3a, Snapc5, Snapin, Snrpd2, Snrpe, Sod1, Xdh, Sowahb, Sox4, Spcs1, Spcs2, Spink8, Spryd4, Spty2d1, Sqstm1, Srek1ip1, Srp14, Srp19, Srp72, Srp9,
Srpra, Srxn1, Ss18l2, Ssbp4, Ssr4, St6galnac2, Stip1, Stmp1, Stt3b, Stx18, Sumf2, Surf4, Svbp, Syndig1, Taf10, Taf13, Taldo1, Tax1bp1, Tbc1d24, Tbc1d25, Tbca, Tbcb, Tc2n, Tceal8, Tceal9,
Tex264, Thrsp, Timm10b, Timm13, Timm8b, Timp1, Tlr2, Tlr3, Tmc5, Tmed2, Tmem120a, Tmem144, Tmem165, Tmem167b, Tmem183a, Tmem238, Tmem248, Tmem256, Tmem258, Tmem43, Tmem64, Tmem9b, Tmf1, Tmprss4, Tmprss7,
Tmsb10, Tnfrsf11a, Tnfrsf12a, Tnp1, Tob1, Tom1, Tomm5, Tomm7, Tpd52l1, Tpm3, Tprg1l, Trappc13, Trh, Triap1, Trib3, Trmt10c, Trp53inp1, Trpt1, Tsg101, Tshz1, Ttc32, Ttc39a, Ttyh2, Txn1, Txndc17,
Txnrd1, Tyro3, Ube2f, Ube2m, Ube2v1, Ubqln1, Ubtd1, Ubxn2a, Ubxn4, Ubxn8, Uchl5, Ucp3, Ufc1, Unc5a, Uqcc2, Uqcr11, Uqcrq, Utp3, Uts2b, Vegfa, Vopp1, Vps25, Vps36, Vps4b, Vps72,
Vti1b, Wapl, Washc5, Wfdc12, Wfdc3, Wipi1, Xkr9, Ybx1, Yif1a, Yipf3, Zdhhc5, Zdhhc9, Zfand2a, Zfp112, Zfp36l2, Zfp428, Zfp503, Zfp703, Zfpm1, Zkscan14, Zmat2, Zmat3, ZNF7, Znhit1

Down-regulated or lower (136):
Tmem278 Cst6 Ggt5 Rgs9 Ctnnd2 Clcn6 Vash2 Piwil4 Mmp16 Atxn10 Mccc1 Nmnat2 Nemp1 Syne3 Lbx1 Atp1b1 Cds2 Lgals3 Siral2 Slc12a4 Crebl2 Zcwpw2 Frrs1l Enpp1 Arhgap19
Iqcg Slc6a17 Cpt1c Paqr8 Klhl3 Mcph1 Tuba1a Inpp4a Plcd1 Aqp6 Gpc6 Lrrc1 Cfap300 Laptm4b Phka2 Trmt2b Asb1 Igfbp4 Ripply3 Timeless Vps13d Ttc39c Cdh23 Pxdc1 Dnajc18
Oxr1 Zfp41 Ank Adam33 Stx2 Trim35 Zbtb46 Slc6a6 Mroh2a Rbbp7 Tvp23a Rasl10b Lhfpl4 Zc3hav1l Nsun7 Cplane1 Bard1 Xrcc2 Zkscan2 Kcns1 Otoa A4galt Ralgapa2 Adrb2 Rsad1
Cdk1 Inmt Loxl3 Fez2 Prkag3 Epha5 Cacna2d3 Pear1 Cyp2u1 Cfap97d1 Mturn Hycc1 Hinfp Cerkl Itfg2 Coro1c Zscan18 Alpk1 Armcx2 Agpat4 Syne1 Kcnt1 Zwilch Ints6l Vim
Clec14a Abcc5 Scn3a Tmem202 Ebpl Jam3 Trim24 Apex2 Psma1 Tbc1d2b Dscc1 Igdcc3 Fam107a Slc22a3 Adam30 Shisa9 Per3 As3mt Adamts8 Cntd1 Lonrf3 Cant1 Zfp639 Cc2d2b Bpifc
ADH1C Akr1d1 Tef Abcc4 Sema3b Rasd2 Prim1 Kif18a Nfatc4 Ccdc14 Tub

Set: GSE250534 0 V 3 CABERGOLINE MOUSE
Study: GSE250534
